Fluvoxamine (maleate)_NCI-H661
Homo sapiens, Harmonizome dataset Tahoe Therapeutics Tahoe 100M Perturbation Atlas

Fluvoxamine (maleate) perturbation in NCI-H661 cell line (Tahoe Therapeutics)

Set type: drug perturbation
Association: gene-drug perturbation associations by differential expression of gene following drug perturbation
Measurement: gene expression by RNA-seq

Increased expression (100):
COL11A1, EEF2, JMJD1C, TMSB10, CDH6, PARD3B, TJP1, PCBP2, HSP90B1, NFKBIA, HSP90AB1, TTC3, DSCAM, XPO1, USP9X, ARID1A, HIVEP2, NAP1L1, PRRC2C, MED13L, COL5A2, HNRNPC, SEMA3C, ENO1, CALR,
SRRM2, RREB1, ANK2, RB1CC1, SKIL, ZC3HAV1, DENND4A, SET, HNRNPA1, PCDH18, MYH9, PCLO, PICALM, MBOAT2, ERBIN, RPL23, KDM3A, APLP2, EIF2S2, BRD2, SCAF11, CTBP2, ARHGAP5, PPFIBP1, ICE1,
DDIT4, TNRC18, ZEB2, BCOR, FGF13, SAMD4A, SPTBN1, CHD7, APP, KLHL24, REV3L, RPS27A, ERBB4, USP25, TRIO, WNK1, AKAP12, BIRC3, SERTAD2, ARHGAP24, FOXP2, NCOA1, MYL6, RPL3, SUPT5H,
HADHA, MBIP, RCOR1, RACK1, STRBP, GPHN, ROBO2, CDH19, DHX36, MCL1, SYT1, MAML2, TRAK1, SEMA3E, VPS13C, SREK1, CTNNA1, ZNF638, FTH1, GARS1, REST, MKNK2, CTSB, ZBTB1, UBE2G1

Decreased expression (100):
BACH2 PABPC1 IMMP2L VIM GAPDH NTM GPC3 KPNB1 CENPF HCN1 EMP1 RFPL4B PEG10 POTEF NOP58 ACTG1 GNAS SFRP4 RPS16 HSPD1 CTNNA3 YES1 HSPA5 SNX6 RPS6
TPT1 UPP1 MAP4 CLTC YWHAB PLPP1 ADNP CTNNA2 MRPS30 NUCKS1 RAI1 ACTR2 RAB1A ATP5F1B SPAG9 TMTC2 QKI HS3ST5 RPL6 LYST SCN9A ANKRD33B ANXA2 THOC2 NCOR1
RPL34 DEK LHFPL6 ZNF292 HNRNPK ZMYND8 HSP90AA1 MCTP1 TSC22D2 PRKRIP1 PGAP1 SEC31A CCT6A HDAC2 ZBTB35 DYRK1A TUBA1B STRN3 RPL11 TMEM123 SMC4 LYPLA1 UBQLN1 HMGB1 ZNF385D
CSE1L EAPP CAMTA1 TXNRD1 HSPB1 SIPA1L3 MEIS2 ZFPM2 MDK MKLN1 CITED2 HNRNPA2B1 ANXA5 HSPH1 COG5 CXADR CBFA2T2 GORASP2 NPEPPS C1orf21 ACTN4 NEMF UBE2K KHDRBS1 METAP2
